Organism: Homo sapiens
Source: Enrichr library LINCS L1000 Chem Pert
Set type: genes differentially expressed after treatment with a drug or compound
Resource: https://clue.io/

Up-regulated or higher (95):
- MEIS3P1 (Meis homeobox 3 pseudogene 1)
- SEC63 (SEC63 protein translocation regulator)
- NRXN2 (neurexin 2)
- COCH (cochlin)
- ITCH (itchy E3 ubiquitin protein ligase)
- NCR3 (natural cytotoxicity triggering receptor 3)
- PTPRC (protein tyrosine phosphatase receptor type C)
- NPAS2 (neuronal PAS domain protein 2)
- NOX5 (NADPH oxidase 5)
- ITIH3 (inter-alpha-trypsin inhibitor heavy chain 3)
- TAOK2 (TAO kinase 2)
- GAS2 (growth arrest specific 2)
- TAF4 (TATA-box binding protein associated factor 4)
- MLNR (motilin receptor)
- KRT19P2 (keratin 19 pseudogene 2)
- CTAG2 (cancer/testis antigen 2)
- LMX1B (LIM homeobox transcription factor 1 beta)
- HSPG2 (heparan sulfate proteoglycan 2)
- FXYD3 (FXYD domain containing ion transport regulator 3)
- KDM4A (lysine demethylase 4A)
- PRG4 (proteoglycan 4)
- MRPL15 (mitochondrial ribosomal protein L15)
- TCF3 (transcription factor 3)
- RETSAT (retinol saturase)
- CTRB2 (chymotrypsinogen B2)
- NOX4 (NADPH oxidase 4)
- ITGA2B (integrin subunit alpha 2b)
- ITGBL1 (integrin subunit beta like 1)
- MT1G (metallothionein 1G)
- IL21R (interleukin 21 receptor)
- TM4SF1 (transmembrane 4 L six family member 1)
- NPY (neuropeptide Y)
- HUNK (hormonally up-regulated Neu-associated kinase)
- ADAMTS8 (ADAM metallopeptidase with thrombospondin type 1 motif 8)
- TCF12 (transcription factor 12)
- PPIA (peptidylprolyl isomerase A)
- IQSEC3 (IQ motif and Sec7 domain ArfGEF 3)
- HNRNPA3 (heterogeneous nuclear ribonucleoprotein A3)
- ATXN2L (ataxin 2 like)
- TAF1D (TATA-box binding protein associated factor, RNA polymerase I subunit D)
- NBR1 (NBR1 autophagy cargo receptor)
- IL16 (interleukin 16)
- TBXA2R (thromboxane A2 receptor)
- PEBP1 (phosphatidylethanolamine binding protein 1)
- ANO10 (anoctamin 10)
- QKI (QKI, KH domain containing RNA binding)
- ST8SIA3 (ST8 alpha-N-acetyl-neuraminide alpha-2,8-sialyltransferase 3)
- CEP104 (centrosomal protein 104)
- MYO1F (myosin IF)
- FAM234B (family with sequence similarity 234 member B)
- SCYL3 (SCY1 like pseudokinase 3)
- L1CAM (L1 cell adhesion molecule)
- IFT74 (intraflagellar transport 74)
- PAH (phenylalanine hydroxylase)
- PPFIBP2 (PPFIB scaffold protein 2)
- NRXN3 (neurexin 3)
- JUN (Jun proto-oncogene, AP-1 transcription factor subunit)
- NR4A1 (nuclear receptor subfamily 4 group A member 1)
- WFDC8 (WAP four-disulfide core domain 8)
- MTMR7 (myotubularin related protein 7)
- MAP2K2 (mitogen-activated protein kinase kinase 2)
- WSB1 (WD repeat and SOCS box containing 1)
- OGFOD1 (2-oxoglutarate and iron dependent oxygenase domain containing 1)
- RENBP (renin binding protein)
- OR1D2 (olfactory receptor family 1 subfamily D member 2)
- FBLN2 (fibulin 2)
- LILRB3 (leukocyte immunoglobulin like receptor B3)
- HBB (hemoglobin subunit beta)
- MBNL1 (muscleblind like splicing regulator 1)
- PSMA7 (proteasome 20S subunit alpha 7)
- PTPN21 (protein tyrosine phosphatase non-receptor type 21)
- IREB2 (iron responsive element binding protein 2)
- ADRA1A (adrenoceptor alpha 1A)
- PDE4DIP (phosphodiesterase 4D interacting protein)
- PLIN3 (perilipin 3)
- NSUN6 (NOP2/Sun RNA methyltransferase 6)
- CTBP2 (C-terminal binding protein 2)
- LOX (lysyl oxidase)
- LAMP2 (lysosome associated membrane protein 2)
- ICA1 (islet cell autoantigen 1)
- CLN8 (CLN8 transmembrane ER and ERGIC protein)
- PRL (prolactin)
- RASL10A (RAS like family 10 member A)
- BTN2A2 (butyrophilin subfamily 2 member A2)
- KAT8 (lysine acetyltransferase 8)
- ESR1 (estrogen receptor 1)
- KCNJ12 (potassium inwardly rectifying channel subfamily J member 12)
- PLEKHH3 (pleckstrin homology, MyTH4 and FERM domain containing H3)
- SERPINA6 (serpin family A member 6)
- KIF15 (kinesin family member 15)
- NPHS1 (NPHS1 adhesion molecule, nephrin)
- CLCNKB (chloride voltage-gated channel Kb)
- CRTAP (cartilage associated protein)
- ANAPC5 (anaphase promoting complex subunit 5)
- ITGA8 (integrin subunit alpha 8)

Down-regulated or lower (121):
ABCA2, ABCA5, ABCA6, ABHD6, ADAM23, ADD1, ADGRB3, ADH5, ADRB3, AKT3, ALDH18A1, ALDH4A1, AMZ2, ANK2, AP4E1, APOE, ASAP3, AUP1, AURKA, BABAM2, BACE2, BAX, BBX, BCR, BFAR,
BHLHE40, C1GALT1, CALM1, CAPRIN2, CAPZB, CARTPT, CASKIN2, CBX8, CCDC25, CCL5, CD33, CD59, CD7, CDC14B, CDH2, CEACAM5, CENPM, CEP83, CEP85, CHRNG, CLDN18, CLEC11A, CNOT4, COL8A2, CPNE1,
CPNE6, CREB1, CROCC, CYB5B, DKC1, DLG3, DYNC2LI1, EDNRB, EEF1D, EFNB2, EIF4E2, ELAVL4, EML3, ENGASE, EPHB3, EPRS1, ERG28, ETFA, EVA1B, EXOC7, FAM163A, FAM53C, FASTKD2, FBN1, FBXL6,
FCAR, FOXG1, GUF1, GYS1, H4C4, HACD3, HAUS7, HECW1, HEG1, HFE, HMBS, ICAM3, IGFBP1, IKBKB, IKBKE, INF2, JADE2, KLHL21, KPLCE, LINC00574, MAPKAPK2, METRN, NFIL3, PAK4, PSMD2,
PTK2B, RACK1, RECK, RSRP1, SCP2, SDHAF3, SGCB, SLC25A16, SMC1A, SORBS3, TADA3, TBP, TCEA2, TCERG1, TMEM258, USP14, YJU2, ZNF586, ZNF821, ZNF83, ZNF862

Gene set: CPC017 ASC 24H-daunorubicin-10.0
